Organism: Mus musculus
Source: Enrichr library RNAseq Automatic GEO Signatures Mouse
Set type: genes differentially expressed between conditions of a GEO RNA-seq study

Up-regulated or higher (250):
2900026A02Rik, Aamp, Acadsb, Adam8, Adamts15, Adamts9, Alg3, Aoc3, Apod, Atox1, Atp5if1, Atp5mc1, Atp5me, Atp6-ps, Bbln, BC024978, BC034090, Bcl6, Bmp3, Bola2, Bsg, Calr3, Carmil1, Cars2, Ccdc71l,
Cdc34, Celf5, Cfap251, Chd3, Chsy1, Clip3, Cmtr1, Cops9, Coq8a, Cox10, Cox7c, Cox8a, Cpxm1, Crtc1, Csnk2b, Ctxn1, Cxxc4, Cys1, Dcxr, Ddx28, Dolpp1, Dpm3, Ece2, Eeig1, Efemp2,
Efnb1, Egfr, Elob, Eme2, Ephb2, Fbn2, Fcgrt, Fgf18, Flnc, Foxo3, Gdf11, Gemin7, GM10040, Gm10146, Gm10163, Gm10175, Gm10182, Gm10288, Gm10705, Gm12481, Gm13456, Gm2011, GM20390, Gm20521, Gm26566,
Gm4294, Gm44126, Gm7536, Gper1, Gpm6b, Gpr135, Grcc10, Guca1a, H2ac19, H4c16, Hacd2, Has3, Hectd4, Higd2a, Idnk, Ifi27, Ifitm3, Igsf3, Insyn2a, Irgq, Bri3, Jkamp, Kcnk2, Kdm4b, Kdm6b,
Krtcap2, Ldhd, Lifr, Lmf2, Loxl1, Lrrc8a, Lyrm9, Maml2, Map1s, Mboat7, Micos13, Mien1, Mier2, Mmp19, Moxd1, Mr1, Mrpl54, Mrpl57, Mrps21, Mrtfa, mt-Atp8, mt-Nd4, mt-Nd4l, mt-Nd6, Mtcl2,
Ncor2, Ndufa2, Ndufa3, Ndufa7, Ndufaf2, Ndufaf6, Ndufb4c, Ndufb7, Ndufs6, Nedd8, Nfatc1, Nol4l, Pcdhb17, Pcdhb18, Pcdhgb6, Pcx, Pcyox1l, Peds1, Pias3, Pik3c2b, Plekho1, Plod1, Plxna3, Plxnb2, Polr2l,
Ppard, Ppp1r3c, Ppp1r9b, Prdm5, Prickle4, Prrg2, Psen2, Psmb10, Ptprs, R3hcc1, Rabac1, Rac3, Rara, Rcan3, Rgs8, Rhod, Rnaset2a, Romo1, RP23-328F3.4, Rpl10a, Rpl18a, Rpl23a, Rpl28-ps1, Rpl31, Rpl35,
Rpl36, Rpl37, Rpl37a, Rpl38, Rpl41, Rplp2, Rps16-ps2, Rps17, Rps20, Rps21, Rps27, Rps28, Rps29, Runx1, Runx2, Sack1h, Scamp5, Scn1b, Sesn2, Setd1b, Shisa6, Shkbp1, Slc19a1, Slc2a1, Slc66a2,
Slc6a17, Slc7a7, Smarca1, Smim1, Smpd1, Sod3, Spats2l, Sphk2, Spsb1, Stat5b, Stk32a, Svep1, Syndig1, Taok2, Tbc1d2b, Tcf4, Tfap2a, Tma7, Tmem132a, Tmem176b, Tmem53, Tmem82, Tmem88, Tmsb10, Trak1,
Trim25, Trim62, Tspyl5, Txk, Uba52rt, Ube2o, Ubl5, Ulk1, Uqcc5, Vash1, Wars2, Wdr81, Wscd2, Xkr8, Xntrpc, Ypel2, Ypel3, Zan, Zbtb7b, Zdhhc24, Zfhx4, Zfp652, Zfp709, Zfp827, Znfx1

Down-regulated or lower (250):
Acy3, Chchd3, Mtmr12, Stx3, Taf1a, Ccndbp1, Polr1f, Adrb1, Tmed2b, Meox1, 2610008E11Rik, Slc35e3, Plac8, Psmc2, Lipt1, Sap18, Eaf2, Psmc6, Chek1, Prpsap2, Atl2, Smim10l2a, L2hgdh, Myrf, Cct7,
Tmem265, Mrpl35, Txnl1, Vwce, Aox3, Gmps, Psph, Bivm, Naa35, Slc22a4, Atp11c, Myo1h, Fktn, Kcnj4, Vdac3, Nap1l1, Ube2n, Rbm12b1, Ubox5, Snrnp40, Psmd5, Zfp780b, Stn1, Wdr55, Gm10076,
Necab3, Npepps, Vma12, Snx24, Thsd1, Ankrd28, Cibar1, Mapk6, Ccdc77, Galm, Orc1, Fbxo24, Tiprl, Cyrib, Tgds, Tmem186, Anxa3, Atp6v1c1, Mettl16, Trmo, Zfp268, Ptpn2, Rabl3, Serbp1, Fam111a,
Gprc5a, Gtpbp1, F11r, Dnajc13, Atp5f1c, Cdk5rap1, Wdr3, Mrpl21, Adsl, Cdkal1, Cdc5l, Dera, 1110004F10Rik, Riok1, Pcmt1, Grip1, Copz1, Zfp7, Klhl2, Rif1, Vps35, Exoc6, Pkn2, Fan1, Vps54,
Mrpl47, Osbpl9, Snx2, Kcnip3, Tusc1, Slf2, Golga1, Psmg1, Glcci1, Gm28043, Guk1, Orc3, Apmap, Gm15429, Ibtk, Trub1, Phf10, Ifit2, Zfp658, Trdmt1, Mbip, Slc25a19, Nup35, Cep112, Tmem209,
Gnpat, Meak7, Ferry3, Gng3, Rrm1, Wdr5, Suz12, Bccip, Hnrnpr, Psmg2, Prpsap1, Rbx1, Cetn3, Rufy3, Krr1, Kat6b, Stam2, Atp6ap2, Fbxw2, Dis3, Frzb, Gm8797, Katnbl1, Snx5, Timm21,
Naa16, Anxa7, Bnip5, Parg, Rngtt, Pfn2, Mettl2, Tcte2, Ccdc25, Trit1, Vamp3, Hnrnpll, Bbs4, Etaa1, Setmar, Gm21981, Ppil4, Smu1, Bambi, Ifrd1, Whamm, D3Ertd751e, Rsbn1l, Naa15, Tceal1,
Fubp1, Commd6, Ndufs1, Spata6, Srrm3, Fastkd2, Pdss1, Primpol, Pop4, Galnt4, Mrps15, Ptcd2, Kif3a, Psmd12, Zfp850, Fbxl21, Nup54, Pnpo, Plaa, Nfxl1, Elp1, Umps, Xrcc2, Stradb, Ube2ql1,
Tdrp, Gm29666, Gm29609, Rab11b-ps2, Ndc1, Psma2, Susd1, Dusp14, Fam229b, Pecr, Ssrp1, Mrpl32, Dnajc4, Abcb9, Khdrbs2, Yy2, Smyd4, Cmtr2, Pigh, Pcca, Ccny, Pdhb, Uimc1, Cep57, Ints2,
Phf23, Prpf38a, A930035D04Rik, Serpinb6b, Fbxo4, Birc2, Casp8ap2, Lcorl, Inip, Etfa, Gpatch11, Zfp846, Ddx46, Ankrd35, Ebna1bp2, Gm4202, Emc9, Mttp, Gpkow, Slc35f5, Rbm39, Gm11847, Eef2kmt, Pank4, Syncrip

Set: Myst Acetyltransferases Kat6A Arrests GSE108244 1.1
Study: GSE108244
